Set: GSE165174,GSE165175 0 V 2 TRAMETINIB MOUSE
Species: Mus musculus
Database: Enrichr library RummaGEO DrugPerturbations 2025
Study: GSE165174, GSE165175
Set type: genes differentially expressed after treatment with a drug or compound
Resource: https://rummageo.com/

Up-regulated or higher (1194):
6430548M08Rik, A4galt, Aacs, Abca9, Abcb8, Abcc4, Abcd1, Abcd2, Abhd10, Abhd17b, Abr, Abracl, Acaca, Acacb, Ace, Acot11, Acot9, Acsl3, Acsl4, Actb, Actg1, Actn1, Actr1a, Adam10, Adam7,
Adamts5, Adamts9, Adap1, Adissp, Adm2, Adprh, Afg3l2, Afp, Agap2, Agk, Agps, Aif1, Aimp2, Ajm1, Ajuba, Ak2, Ak7, Akap3, Akr1b1, Alcam, Aldh18a1, Aldh1b1, Aldh1l2, Aldoa, Alg3,
Alg8, Alg9, Alpl, Amdhd2, Amz1, Ank, Ankrd13b, Ankrd55, Anpep, Anxa2, Anxa3, Anxa4, Anxa5, Anxa7, Ap1g2, Ap1m1, Ap1s2, Ap3s2, Apbb1ip, Apcs, Apoa4, App, Aqp4, Aqp7, Arf1,
Arf4, Arfgap3, Arhgap17, Arhgap19, Arhgap22, Arhgap25, Arhgap4, Arhgdia, Arhgdib, Arhgef2, Arhgef25, Arl1, Arl11, Arl6ip5, Arl8a, Arpc5, Arpin, Arpp19, As3mt, Asb16, Ascl1, Atad2, Atf3, Atf5, Atp4a,
Atp5if1, Atp6v0a1, Atp6v0c, Atp6v0d1, Atp6v0d2, Atp6v0e, Atp6v0e2, Atp6v1a, Atp6v1b2, Atp6v1c1, Atp6v1e1, Atp8a1, Atp9a, Atp9b, Aurkaip1, Aurkb, Avpi1, Axl, B3gnt7, B4galnt4, Banf1, Basp1, Baz1b, Bckdk, Bcl2,
Bco1, Bdh1, Bex2, Bhlhe40, Blnk, Bmp2k, Bmp5, Bmp8b, Borcs7, Btbd10, Btg3, C1rl, Ca13, Ca2, Cacna1s, Cacna2d1, Calm3, Calml4, Calu, Camk1, Camk2n2, Capg, Caprin2, Card11, Card19,
Cavin1, Cc2d1b, Ccdc120, Ccdc177, Ccdc181, Ccdc47, Ccdc69, Ccdc85b, Ccdc88b, Ccl17, Ccl19, Ccl2, Ccna2, Ccnb2, Ccnd1, Ccne1, Ccp110, Ccr1, Ccr2, Ccser2, Cd151, Cd274, Cd33, Cd48, Cd52,
Cd53, Cd63, Cd68, Cd72, Cd83, Cd9, Cdc42, Cdc42ep5, Cdc42se1, Cdc5l, Cdca7l, Cdh17, Cdh18, Cdipt, Cdk5rap3, Cdk6, Cdkl3, Cenpa, Cenpb, Cenpe, Cenpt, Cenpu, Cep170, Cep55, Cfap44,
Cfap47, Cgref1, Chchd6, Chd1l, Chd5, Chek1, Chek2, Chi3l1, Chid1, Chpf, Chrnb1, Chst14, Chtop, Ciart, Cidec, Cilk1, Ckap4, Clcn7, Clec4e, Clec5a, Clec7a, Clip2, Clmp, Cln5, Cln6,
Cmpk1, Cmss1, Cndp2, Cnn2, Cntnap1, Cobl, Col12a1, Col1a1, Col4a1, Col5a2, Col6a3, Colgalt1, Commd10, Comt, Comtd1, Cope, Cops3, Cops7a, Coq10b, Coq7, Cotl1, Cox11, Cpeb1, Cpm, Crim1,
Crisp2, Crygn, Cs, Cse1l, Csf1, Csrp1, Cstb, Ctps1, Ctps2, Ctsb, Ctsl, Ctss, Cux1, Cwc27, Cx3cr1, Cxcl16, Cyb561d2, Cyb5r1, Cyba, Cyp17a1, Cyp51, Cyrib, Cys1, Cytip, Cyth4,
Dab2, Dbndd2, Dbp, Dcaf15, Dcbld1, Dck, Dclk1, Ddhd2, Ddost, Ddx1, Dele1, Depdc1a, Depdc1b, Derl1, Det1, Dgat2, Dhcr24, Dhcr7, Dhdds, Dhrs13, Dhrs7, Dio1, Dis3l2, Dkk3, Dlgap4,
Dmd, Dnai4, Dnajc9, Dnmt3a, Dnph1, Dntt, Dok2, Donson, Dph3, Dppa3, Drc8, Dusp14, Dusp4, Dynll1, Echdc1, Ect2, Eda2r, Ednrb, Eef1akmt3, Eeig1, Eepd1, Efhd2, Egr2, Ehd1, Ehd4,
Eid1, Eid2, Eif2d, Eif2s1, Eif3b, Eif4e3, Eif4ebp1, Eif5a2, Eif6, Elovl1, Emp1, Emp3, Enc1, Endod1, Entpd5, Epb41l1, Epdr1, Epha1, Ereg, Ermp1, Esyt1, Evi2a, Evl, Exoc4, Exoc6,
Extl1, Eya1, F13a1, Faap100, Fabp12, Fabp3, Fabp4, Fabp5, Fabp7, Fads1, Fads2, Fads3, Fam111a, Fam114a1, Fam131c, Fam3c, Fam76a, Fam78b, Far1, Fastkd2, Fat3, Fbxl5, Fbxw10, Fcer1g, Fdps,
Fdx2, Fez2, Fignl1, Fkbp11, Fkbp1a, Fkrp, Flot1, Fmn1, Fmo3, Fmo4, Fnip2, Fntb, Foxp2, Foxred2, Frmd4b, Frzb, Fsd2, Fstl1, FTL, Fuca2, Fut7, Fxyd5, Fyb1, Gale, Galnt10,
Gapdhs, Gars1, Gas2l3, Gask1b, Gcat, Rgs16, Gdf10, Gdf3, Gemin7, Gfra3, Ggct, Ggta1, Ghitm, Gins3, Gla, Glra3, Gls, Gltp, Glul, Gmds, Gml, Gmppa, Gnai2, Gnb1, Gnb5,
Gnptab, Golim4, Golm1, Golt1b, Gpam, Gpat3, Gpc1, Gpd2, Gpnmb, Gpr107, Gpr176, Gpr35, Grb14, Gss, Gtpbp3, Gucy2c, Gyg1, Gys2, H3c13, Hacd2, Hapln4, Hat1, Haus7, Haus8, Havcr2,
Heg1, Hemk2, Hexa, Hexb, Hfe, Hhipl2, Hjurp, Hk2, Hk3, HLA-DMA, Hmbs, Hmgb2, Hmgcr, Hmgcs1, Hmox1, Hnrnpa1, Hnrnpm, Hpf1, Hpgds, Hsd17b7, Hsh2d, Hspa9, Htatip2, Ica1, Icam1,
Idh1, Idh2, Idh3a, Idi1, Ier3, Ifi30, Ifngr2, Ifrd2, Igf2r, Igfbp1, Igsf11, Igsf5, Ikbip, Il10rb, Il17ra, Il18bp, Il1rn, Imp4, Impdh1, Inpp5j, Insig1, Iqgap1, Irak1bp1, Itga1, Itga3,
Itgad, Itgax, Itgb2, Itgb5, Itm2c, Bri3, Itpr3, Jpt1, Kctd12, Kctd17, Khsrp, Kif18a, Kif19a, Kif1a, Mpp1, Kif23, Kin, Klf6, Klhdc4, Klhdc7a, Krt18, Krt25, Krt8, Krt80, Krtcap2, Lacc1,
Lamtor1, Lamtor3, Laptm5, Large2, Lbh, Ldhb, Ldlr, Lect2, Lgals1, Lgals3, Lgals3bp, Lgr5, Lig1, Limk1, Lims1, Lipa, Lipg, Lmna, Lmo7, Lnx1, Lonp1, Lpar1, Lpcat1, Lpin3, Lrp11,
Lrp4, Lrrc19, Lrrc27, Lrrc40, Lrrc59, Lrrc9, Lrrk1, Lrrn3, Lsm2, Lsr, Lss, Lst1, Ltbp3, Lum, Lxn, Ly6d, Ly6e, Ly86, Ly9, Macir, Mad2l1, Maff, Maged2, Manba, Maoa,
Map1s, Map3k7cl, Map7d1, Map7d3, Mapk3, Marchf9, Marcks, Mat2a, Matk, Max, Mbd4, Mbnl2, Mcemp1, Mcfd2, Mcl1, Mcm2, Mcm3, Mcm6, Mcrip1, Mcub, Mcur1, Mdh2, Me2, Med22, Metrnl,
Mettl1, Mettl15, Mettl9, Mfsd12, Mfsd2a, Mgat5, Mgst3, Mical1, Micu1, Miga2, Minpp1, Mki67, Mknk1, Mkrn2os, Mlkl, Atr, Mmadhc, Mmd2, Mmp12, Mmp13, Mmp8, Mnmip1, Mob3a, Mgat1, Morc4,
Morf4l2, Mpc1, Mpg, Mppe1, Mpzl3, Mrpl23, Mrpl43, Mrpl54, Mrps28, Mrtfa, Ms4a7, Msmo1, Msn, Mag, Mthfd1l, Mthfsd, Mtmr11, Mtr, Mtrr, Mvd, Mvk, Mvp, Myadm, Mycbp2, Mydgf,
Myh7b, Myl1, Mymx, Myo1f, Myo5a, Myo9b, Nab1, Nagk, Nans, Nars1, Nbdy, Ncapd2, Nceh1, Ncf2, Nckap1l, Nckipsd, Nedd9, Neil3, Nek6, Nek8, Nes, Neurl1a, Nfe2, Nfkb2, Nfkbie,
Nfkbiz, Nhlrc2, Nhp2, Nid1, Nipal3, Nkain1, Nme4, Nmral1, Noc2l, Nol12, Myc, Arc, Nol3, Nol7, Npb, Nphp1, Npl, Nqo1, Nrg1, Nrg4, Nrip2, Nrm, Nrp1, Nsdhl, Nsun6, Nt5c2, Nt5c3b,
Nt5dc2, Nubp1, Nucb2, Nucleolin, Nudt2, Nudt3, Numbl, Nup107, Nup43, Nus1, Oas3, Obsl1, Olr1, Ophn1, Orc1, Osbpl3, Osgep, Ostm1, Otulinl, Oxct1, P2rx4, P4hb, Pacc1, Pacrg, Pakap,
Palmd, Parp10, Parp3, Pawr, Pbdc1, Pcdh20, Pcdh7, Pck2, Pcna, Pcolce, Pcsk4, Pcsk9, Pdcd10, Pde1a, Pde6c, Pdf, Pdgfa, Pdxk, Pdzk1, Pdzrn3, Pea15a, Pemt, Per2, Per3, Pex5l,
Pfkfb1, Pfkfb3, Pfn1, Pgap6, Pgd, Pgm1, Pgm3, Pgs1, Phldb2, Pianp, Pierce1, Piezo1, Pigo, Pitpna, Pkib, Pklr, Pkm, Pak1, Pkp1, Plac8, Plau, Plaur, Pld3, Plek, Plekha1,
Plekha7, Plekhm3, Plin2, Plin3, Plk1, Plpp5, Plpp6, Plscr2, Pmf1, Pnldc1, Pnpla7, Poglut3, Pold1, Pold2, Pold3, Polr3b, Pou3f1, Ppcs, Ppp1r3g, Prc1, Prdx3, Prep, Prg4, Prss16, Prss8, Cap1,
Psat1, Psd4, Psen1, Psmb10, Psmc3, Psmd8, Pspc1, Ptafr, Pter, Ptgfrn, Ptgs2, Ptk2b, Ptma, Ptp4a3, Ptpra, Ptrh1, Puf60, Pycr1, Qpct, Qtman, Rab11fip2, Rab23, Rab2a, Rab3il1, Rab7,
Rad23a, Rad51b, Radx, Ralb, Ralgds, Ranbp1, Rap1gap, Rap1gap2, Rbl1, Rbm24, Rcan3, Rcbtb2, Rdh11, Reep5, Renbp, Rere, Rfc2, Rfk, Rgs1, Rgs5, Rhbdf1, Rhbg, Rheb, Rhoc, Rhog,
Ripk2, Rnaseh2b, Rnd2, Rnf14, Rnf212, Rnf24, Rnf43, Rnpep, Rpgr, Rpl3, Rpl5, Rps6ka1, Rps6ka3, Rps6ka4, Rpusd1, Rragd, Rrm1, Rrm2, Rtcb, Rusf1, Rwdd2b, Ryr1, S100a11, S100a4, Sack1a,
Samd11, Samd9l, Samhd1, Sars1, Scamp2, Scamp4, Scamp5, Cd36, Scel, Scimp, Scml2, Scrn1, Sdcbp, Sec11a, Sec13, Sec14l1, Sec61b, Sec61g, Sel1l3, Sema3b, Sema4b, Septin6, Septin8, Serbp1, Serpina10,
Serpina6, Serpina7, Serpinb10, Serpinb12, Spic, Serpinh1, Aig1, Sfpq, Sp5, Sgcb, Sgms1, Sgo1, SGO2, Sgtb, Sh2d4a, Shd, Shld1, Sigirr, Sinhcaf, Sipa1l2, Sirpa, Ska2, Skap2, Skor1, Slamf7,
Slamf8, Slc13a3, Slc13a5, Slc16a12, Slc16a13, Slc16a3, Slc16a7, Slc18a1, Slc20a1, Slc22a23, Slc23a2, Slc24a3, Slc25a39, Slc25a5, Slc26a6, Slc29a3, Slc2a2, Slc35g2, Slc35h1, Slc37a1, Slc38a1, Slc39a11, Slc39a3, Slc39a5, Slc41a1,
Slc46a3, Slc50a1, Slc51b, Slc5a6, Slc7a11, Slc7a7, Slc7a8, Smim10l1, Smim24, Smoc2, Smpd1, Smpd3, Snd1, Snx1, Snx10, Snx31, Snx6, Snx8, Soat1, Sorl1, Sp100, Spag1, Spata17, Spc25, Speg,
Spidr, Spink1, Spire2, Spred1, Sptbn1, Sptlc2, Sqle, Src, Add1, Srebf2, Sri, Srm, Srpx2, Srxn1, Ssc5d, Ssr1, St7, Stap1, Stard3nl, Stard4, Stard6, Steap4, Stk10, Stk11ip, Stk39,
Stmnd1, Stx3, Stx7, Sybu, Syne3, Syngap1, Syngr1, Synj2, Synpo, Sys1, Syt12, Syt14, Tagln2, Tapbpl, Tarbp1, Tarbp2, Tars2, Tatdn1, Tax1bp3, Tbc1d1, Tbc1d10a, Tbc1d2, Tbc1d30, Tbrg1, Tbx10,
Tcaf2, Tceal5, Tceal8, Tcf7, Tcp11l1, Tdp1, Tedc1, Tef, Tekt5, Tenm4, Tes, Tex10, Tex15, Tfrc, Tgfbi, Tgm1, Tgm2, Them4, Themis, Thnsl2, Thoc6, Thop1, Tifa, Tifab, Timp1,
Tinag, Tiparp, Tkt, Tlcd1, Tlcd5, Tlnrd1, Tlr1, Tlr2, Tlr3, Tm4sf19, Tmco6, Tmed10, Tmem106a, Tmem109, Tmem120a, Tmem132a, Tmem135, Tmem139, Tmem143, Tmem154, Tmem165, Tmem17, Tmem176a, Tmem176b, Tmem184b,
Tmem184c, Tmem192, Tmem209, Tmem214, Tmem229b, Tmem237, Tmem258, Tmem273, Tmem43, Tmem51, Tmem65, Tmem71, Tmem86a, Tmem97, Tmprss2, Tmsb10, Tmsb4x, Tnfaip3, Tnfaip8, Tnfrsf19, Tnfrsf1a, Tnip1, Tnni2, Tomm70a, Top2a,
Tor1b, Tpcn2, Tpd52, Tpm1, Tpm4, Tprg1l, Tpx2, Traf3ip3, Trak1, Trak2, Treh, Trem1, Trem2, Trim16, Trim24, Trim29, Trim36, Trim47, Trim68, Tspan13, Tspan5, Ttc39a, Ttc7, Ttll12, Tuba1a,
Tuba1b, Tuba8, Tubb2a, Tubb6, Tusc3, Twf2, Txndc11, Txndc12, Txnl1, Tyrobp, Uaca, Uap1l1, Ubap2, Ubash3b, Ubd, Ube2c, Ube2l6, Ubxn8, Ucp2, Ufc1, Ugp2, Umps, Unc5b, Ung, Usp18,
Usp2, Vac14, Vamp4, Vasp, Vbp1, Vcam1, Vcf1, Vcpkmt, Vsig8, Vxn, Wdhd1, Wdr1, Wdr41, Wdr93, Wee1, Wfdc3, Wipf3, Wsb2, Wtap, Wwp1, Wwp2, Wwtr1, Xkr5, Rad51, Xrcc5,
Xxylt1, Xylb, Ydjc, Yeats2, Yif1a, Yif1b, Ywhab, Ywhah, Ywhaz, Zbtb40, Zc3h7b, Zcchc17, Zcwpw1, Zfand3, ZNF25
